# Norfloxacin-1500 mg/kg in CMC-Rat-Kidney-1d

Organism: Rattus norvegicus
Source: Enrichr library DrugMatrix
Set type: genes differentially expressed in rat or human cells and tissues after a compound
Resource: https://ntp.niehs.nih.gov/drugmatrix/

Up-regulated or higher (317):
Resf1 Snx5 Emc3 Igfbp2 Oplah Rab11a Tmlhe Xpo1 Odc1 Maf1 Hadhb Ugdh Aspa Dnpep Hspbap1 Txnip Cxcl12 Kiaa1191 Ndufb8 Bles03 Adora3 Yipf1 Kifc1 Cox14 Col4a5
Gpx3 Arl2bp C5h1orf210 Crem Cth Usp40 Sertad1 Dus1l Klf15 Cltrn Psmc2 Tsc22d3 Timm8a1 Brox Cggbp1 Pgcka1 Rpl10 Dlg1 Acsl4 Pebp1 Nr1h4 Rps6 Prps1 Aldh3a2 Slc25a45
C1qc Fbxw5 Abcb6 Mpc1 Slc19a1 Cdc50a Psmb3 Slco1a1 Tbca Hopx Ciao2a Rho Slc22a12 Tmem80 Rbp1 Tmem223 Tcp1 Itpa G3bp2 Slc22a18 Abhd14a Crb3 Ubl3 Slc22a2 Higd2a
Kgd4 Tmem252 Cdo1 Nptxr Psma6 Atp6v1h Nubp1 Manf Ftcd Jagn1 Akr1b1 Ccdc126 Dram2 Plpp2 Paxx Herpud1 Manba Gpx8 Gsta2 Rpl39 Upb1 Ccdc12 Gadd45a Slc6a18 Eif2s1
Pbld1 Plekhf1 Mrpl16 Hsd17b7 Slc25a25 Ing4 C1h11orf58 Mob4 Hadh Mtus1 Haao Atp5mc1 LOC103690178 Rps15 Wdr11 Tmt1a Acaa2 Slc17a5 Cd36 Mif Lrpap1 Psme1 Tsku Trappc2l Rps11
Ythdf3 Nedd8 Tbce Tarbp2 Timm10 C1qa Slc3a1 Ogfrl1 Mgat1 Eif4a1 Arf5 Acsm2 Dnajc15 Ndufb11 Nat8f3 Inmt Shmt2 Cryz Gclc Rnls Bola1 Nedd4 B3GNT1 Yrdc Mrps23
Arl1 Cdh1 UGT1A6 Psma5 Eif5 Rpl32 S100a16 Rps20 Prdx2 Taf11 Psmd13 Cope Ppp1r1b Pxmp4 Ntmt1 Scoc Fgf9 Bsg Scn1b Nherf1 Ppp2ca Nsmce1 Bkgd Gclm Ldha
Cnn3 Cstb Rapgef5 Dlc1 Unc50 Clpp Mrpl53 S100a4 Zfyve21 Gstp1 Hpn Hypk Lhpp Timm13 Pitpnm1 Uso1 Etnk1 Uqcc2 Urod Laptm4b Dnaja2 Rin2 Mrps5 Ctsl Amacr
Actl6a Naxe Polr2f Mat2b Pop5 Selenow Tmem11 Cib1 Rab29 Atp5mc2 Klc4 Acadvl Kcna2 Timm23 Afg3l2 Cpeb4 Khk Cdk1 Tnfrsf12a Glyatl2 Pnp Selenof Smim7 Use1 Rnf128
Stt3b Anxa1 Rps17 Zfand6 Pmpca Sec23b Dohh Tmed7 Sod2 Gbe1 Psmd6 LOC690109 Hspe1 Mecp2 Atp6v0b Dusp11 Decr1 Cpa3 Hnmt Faap24 Slc7a12 Fmc1 Cox7b Gnmt LOC494529
Bri3 Ppp1ca Lamtor2 Gng13 Gdi2 Pnpt1 Calm3 C18h18orf32 Slc25a33 Agxt2 Msrb1 Fcgrt Tmem50a RGD1564906 Ube2b Cd99l2 Erlin1 Clk4 Med21 Sar1b St3gal6 Fbln5 Hspa8 Tyro3 Itm2c
Lage3 Rps19 Slc2a5 Fahd2a Nme1 Psmb10 Macrod1 Gnpnat1 Nipsnap1 Zfp354a Irak2 Tgoln2 Adprs Rrp7a Cpt1a Vps25 Grpel1 LOC685548 Mccc1 Cops4 Lrrc42 Fkbp5 Enpep Sctr Iah1
Hacl1 Eif2s2 Btf3 Usp5 Gpm6a Mrpl9 Pnpla2 Rps10 Per1 Lamtor1 Gss Tagln2 Acadl Snn Ppp1r1a Tm9sf2 Gnb1

Down-regulated or lower (283):
Anpep, Cisd1, Spp2, Amfr, Slc25a30, Dpp7, Dctn5, Palm2akap2, Rpsa, Ptpn11, Nit1, Degs1, Fam120a, Snx6, Selenbp1, Nop10, Tmed9, Apcs, Tsen34, Slc4a4, Chpt1, Dusp3, Cxcl16, Eef2, Glul,
Mrpl18, Tff3, Grhpr, Ak3, Rpl35a, Copb2, Wdfy1, Gal, Kmt5c, Rere, Osgin1, Ppp2cb, Pon2, Cdc42, Cmtr1, L3hypdh, Spp1, Pdia3, Eef1b2, Nme2, Mgat3, Tpp1, Cela1, Mtarc2, Pdzk1ip1,
Prxl2b, Fmo1, Vegfa, Sdhb, Mrps12, Hmgn1, Chchd3, Ndufb7, Ggh, Ndufb10, Dpys, Fbp1, Sult1a1, Atp5f1c, Calb1, Akr1a1, Echs1, Cux1-ps1, Ndrg1, Npm1, Cycs, Srsf11, Tomm20, Pyroxd2, Gsta3,
Cd74, Rps8, Mrps16, Ibsp, Pole4, Lamp2, Ctbp1, Ssna1, Ninj1, Rpl10a, Mrpl27, Clta, Rnf130, Sft2d2, Cryab, Sult1c2a, Atp5po, Ahcy, Mrfap1, Uap1l1, Acy1, Ctsh, Commd8, Mgst1, Rps3a,
Notch2, Gc, Tmbim6, Immt, Tubb5, Rps7-ps20, Gatm, Akap17a, Tagln, Comt, Bach1, Smpd1, Rtl8a, Folr1, Stx4, Atp5f1a, Mpp1, Kctd6, H1f0, Loxl1, Calml4, Popdc2, Sdcbp, Etfb, Psmg1,
Mpst, Plau, Rmnd5a, Nudt4, Psph, Bdh2, Skap2, Tomm22, Gabarap, C1qbp, Son, Csde1, Kdelr1, Dstn, Aifm1, Sypl1, Micos10, Pgam1, Prkar2a, Hmgb1, Efr3a, Eci3, Atrnl1, Pacc1, Camk2n1,
Xylb, Sumo3, Zfp638, Pts, Ldhb, Slc6a8, Rab11fip3, Wsb2, Ptgds, Stmn1, Zc3h15-ps3, Pgk1, Canx, Mcrip2, Itgb1, Cd63, Bckdk, Acox1, Rhot1, HIST1H4B, Tardbp, Vdac2, Cbx6, Msmo1, Cbs,
Slc12a7, Rpl6, Eef1g, Swi5, Ybx1, Fh, Ttc13, Pccb, Snw1, PTHR1, Lrp2, Abcc4, Ranbp1, Cyp2e1, Aadat, Rnf19a, Uqcrh, Klc1, Nrep, Coa5, Ewsr1, Ddx27, Igfbp5, Htra1, Ctdsp1,
Akr7a3, Slc25a10, Sgta, Bex3, Dusp7, Kank1, Dcxr, Psmb4, Cxxc5, Ppfibp1, Oxa1l, Atp5mf, Kmt5a, Pkig, C13h1orf115, Pah, Ankrd13c, Raly, Ndufaf8, Tmem183a, Ndufb5, Sparc, Psenen, Eif4g2, Ndufs6,
Txn1, Dpp4, Gk, Mrps35, Glod5, Stard7, Tubb4b, Acta2, Mpnd, Ip6k1, Rpl29, Pan3, Suclg1, Aldh6a1, Ndufv2, Trim28, Slc25a3, Fam89b, Pxmp2, Hmga2, Psat1, Abhd14b, Vdac3, Esd, G6pc1,
Fads1, Ak4, Zfp36l1, Dgkg, Rhoc, Pgrmc1, Plac8, Rida, Hao2, Slc35b3, Rpl23, Atp5mc3, Serf2, Fxyd2, Acp2, Nlrp6, Chst10, Ccdc47, Sert1, Tspan3, Plpp3, Hibadh, Psmc1, Prph, Myh9,
Hnrnpk, Fth1, Ccni, Jun, Lamp1, Abhd17c, Samm50, Defb1
